Gene list: 7d TRI
Species: Rattus norvegicus
Database: Enrichr library TG GATES 2020
Set type: genes differentially expressed in rat or human cells and tissues after a compound
Resource: https://toxico.nibiohn.go.jp/english/

Genes (107):
Ablim1 Abraxas1 Acadsb Agfg1 ALDR5 Alpl Angptl4 Api5 Appbp2 Asah2 Calcrl Caprin1 Cast Cd14 Cdkl5 Cdkn2aip Cenpw Coa5 Cops3 COX20B Cpsf6 Crot Csgalnact2 Cyp17a1 Cyp1a2
Dhx36 Dicer1 Dnm1l Dusp1 Dut Egr1 Eif4g2 Fads2 Gmcl1 Gpbp1 Gsta3 Hamp Hipk3 Hnrnpa2b1 Hnrnpa3 Igfbp2 Il1a Il1r1 Itgav Jade1 Klf12 Lgr4 Lig4 LOC100912093 LOC102549942
LOC102555400 Lox Lrpprc Ltn1 Man1a2 Mdm4 Mpeg1 Mrpl50 Nim1k Nsun4 Oga Ogt Pde3b Pggt1b Phf6 Pi4k2b Pik3cb Pip4p2 Pklr Pkp2 Pls3 Ppat Ppm1k Ppp3r1 Prkar2a
Prkd3 Prpf4b Pstk Ptbp3 Pxmp4 Rab5a Rab6a Rad51b Rbm39 Rbm5 Rdx RGD1559600 Rnf4 Rsu1 Rtn4ip1 Slc16a12 Sltm Smad5 Snx8 Srpk2 Ssr3 Steap4 Dst Tceal1 Tm9sf3
Tmem47 Tsx Ttc33 Ttc9c Zcchc24 Zfp189 Zfp292
